Organism: Homo sapiens
Source: Enrichr library LINCS L1000 Chem Pert
Set type: genes differentially expressed after treatment with a drug or compound
Resource: https://clue.io/

Up-regulated or higher (128):
AASS ABLIM1 ADCYAP1 ADSL AGO2 AIRIM AK2 ALDH1L1 AMDHD2 ANKRD10 AP1S1 AP2S1 APMAP APOE APOO ARF3 ARG2 ARHGAP28 ART1 ATF2 ATG9A ATP11A ATPAF2 ATXN3 BAP1
BCR BIRC5 BLTP1 BMP8A BTD BTF3P11 C11orf71 CA14 CACNA1D CAPN10 CASP10 CCDC30 CCDC59 CCDC91 CCL25 CCNA2 CCND2 CCR9 CD47 CDC14B CDC20 CENPF CHD8 CIAO3 CILP
CREB3L1 CXCR5 CYP39A1 CYP4A11 DCTD DDX28 DSN1 EAPP EDA EGF EI24 EIF4EBP1 ELAVL1 ENPP1 FGF5 FRY FZD3 G3BP1 GABRB2 GABRB3 GABRG2 GNAS GNB1L GTF2H2B HFE
HMX1 HNF4G HOMER2 HS2ST1 HSPA13 IFI44L IFNA2 IKZF1 INTS9 ITGA4 ITPR1 IVNS1ABP JPT2 KDM3A KIF5B KRT34 LEPR MAP3K3 MIS18A MPC2 NABP1 NPM1 OSM OTUB1 OXLD1
PCK2 PKP3 PPP1CC PPP2R5D PRCP PTPRJ PWP1 RAB3GAP2 RAD50 RAMP2 RAP1GAP RBMS1 REG1CP RNF167 SEC13 SH3BP5 SORBS3 SYK TAF1A TBC1D1 TBC1D31 TGOLN2 TNFRSF11B UBQLN2 UTP14A
WASF3 XPNPEP1 ZMIZ1

Down-regulated or lower (167):
ABHD2, ACKR1, ACOT7, ADAM17, ADAMTS2, ADCY9, ADD3, ADPRH, ADRA1A, ALDOB, AMZ2, ANKRD12, AOAH, AP1S1, ARHGAP25, ARHGAP35, ASAP3, ASF1A, ASMT, ATF7IP, ATP8B2, ATP9A, ATRX, B4GALT7, BLOC1S1,
BMAL1, C11orf58, CACFD1, CACNB1, CAMK2B, CAPNS1, CAPRIN1, CASKIN2, CASP1, CASP10, CBLB, CCDC33, CCDC40, CD3G, CD4, CD81, CDH2, CDH4, CDK10, CHD3, CHL1, CLIC1, CLN3, CLTA, CNTNAP1,
COCH, COL10A1, COL11A1, COL16A1, COL18A1, COL8A1, COMT, COPB2, COPE, CPA4, CPNE6, CRB1, CREBBP, CRELD1, CRYBB1, CSGALNACT2, CTAG2, CUL3, CUL4B, DCAF11, DCP1A, DCPS, DCTN5, DHRS2, DIAPH2-AS1,
DIMT1, DKC1, DNPH1, DPY19L2P2, DPYD, DRD1, DSP, DTX2, DUSP4, ECEL1, EID1, EML3, EP300, ERC2-IT1, ERGIC3, EVA1B, FAM114A2, FAM135A, FARSA, FHL1, FLAD1, FUBP1, GFPT1, GLDC, GLRX,
GM2A, GNG5, GOSR1, GPR161, GRM1, GSTZ1, H2BC8, HAT1, HDLBP, HEG1, HES1, HESX1, HHEX, HLA-DPA1, HLF, HLTF, HSD17B12, IDS, IGF2R, IL17RC, IMPG2, INAVA, INVS, ITGB3, KDM4C,
KDSR, KNOP1, MACF1, MELK, MYDGF, NAV2, NR2E3, NRIP3, PCM1, PMAIP1, PODNL1, POP4, PRB1, PSMC6, PUF60, PUM2, PVALB, PVR, RETREG2, RFX5, RNF34, RRN3, SKIC2, SPAG7, SYNRG,
TFAP2A, TGFB1, TIMCC, TMEM258, TSPAN3, UBE3B, ZNF783, ZNF787, ZNF79, ZNHIT2, ZNHIT3, ZNHIT6, ZPBP, ZSCAN12, ZSCAN16, ZYX, ZZEF1

Gene set: CPC004 HCC515 24H-teniposide-10.0
